Organism: Rattus norvegicus
Source: Enrichr library DrugMatrix
Set type: genes differentially expressed in rat or human cells and tissues after a compound
Resource: https://ntp.niehs.nih.gov/drugmatrix/

Up-regulated or higher (321):
Abcb11 Abcb6 Acaa1b Acaa2 Acadl Acads Acadvl Acat1 Acp2 Acsl4 Adora3 Ahcy Aif1 Akr7a3 Alad Amfr Ap2m1 Apcs Apoa2 Apoe As3mt Asgr1 Asgr2 Aspg Atp1b1
Atp5f1a Atp5f1d Atp5mc3 Atp5mf Atp6v0b Azgp1 Babam2 Blzf1 Bola1 Bsg Bud31 C13h1orf115 C18h18orf32 C1qa C1qb C1qc C2 Ccl6 Cd74 Cdc50a Cdh17 Cfap20 Chchd3 Chkb Cib1
Cideb Cisd3 Clk4 Clns1a Cmbl Cmc1 Cnppd1 Comtd1 Cope Cops4 Cops9 Cox14 Cox19 Cox7a2l Cox7b Cpt1a Cpt2 Crat Ctsf Ctsl Cyp2a2 Cyp2c6 Cyp7a1 Dcxr Decr1
Depp1 Dnajc15 Dnpep Dohh Dpm2 Dusp11 Dync1li2 Eef2 Ehhadh Eif4a1 Emc10 Ephx2 Esd Etfb Exosc4 F10 Fahd2a Fam98a Fbxo9 Fbxw5 Fcgrt Fcna Fkbp11 Ftcd Gchfr
Gck Gda Glod5 Glyatl2 Gnmt Gpat4 Grhpr Grpel1 Gstp1 Haao Hacl1 Hadh Hexa Hmga2 HSD3B Hspa8 Hspe1 Ibsp Immt Isca2 Itih3 Itih4 Itpa Jagn1 Khk
Lage3 Lamp1 Lamtor2 Ldha Ldhal1 Lhpp Lrp1 Lsm5 Luc7l2 Lypla2 Macrod1 Map2k5 Masp2 Mbd3 Mbl1 Mfsd2a Mgmt Mif Mlycd Mogs Mpnd Mpst Mrpl15 Mrpl16 Mrpl27
Mrpl28 Mrpl30 Mrpl43 Mrpl9 Mrps11 Mrps12 Mrps23 Mrps25 Mrps33 Mrps35 Msrb1 Mtarc1 Mtarc2 Mterf4 Mxd4 Nap1l4 Naxd Naxe Ncln Ncoa1 Ndufa3 Ndufa5 Ndufb10 Ndufb11 Ndufb5
Ndufb7 Ndufb8 Ndufs7 Nedd8 Nfib Nherf1 Nlgn2 Nme2 Nr1h4 Nr1i2 Nudt7 Oas1k Oplah Os9 Papss2 Park7 Pemt Pfdn5 Pgam1 Pgcka1 Pgls Pitpnb Plbd2 Plcg1 Pmpca
Pnpla2 Pon1 Pop5 Popdc2 Ppcs Ppp1r3c Prdx4 Proc Prodh1 Prodh2 Psma4 Psma5 Psmb10 Psmb3 Psmb7 Psmc2 Psmc4 Psmd3 Psmd4 Psme1 Pxmp2 Pxmp4 Rab17 Rab5if Ran
Rarres2 Rbis Rbp1 Rcl1 Retsat RGD1561181 RGD1563521 RGD1564906 Rnaset2 Rpl10 Rpl10a Rpl12 Rpl29 Rpl32 Rpl39 Rpl6 Rps10 Rps11 Rps15 Rps17 Rps19 Rps20 Rps3a Rps6 Rps8
Rpsa Rrbp1 RT1-DMb Rtcb Sar1b Sdf2l1 Sdhb Secisbp2l Selenof Selenow Serpina10 Serpina11 Serpina3n Slc22a1 Slc22a18 Slc22a7 Slc25a25 Smad5 Snrnp27 Snrpb Sod1 Son Spp2 St3gal6 Stard10
Stbd1 Sts Stt3b Sult1a1 Sult1e1 Sult2a1 Tacr1 Tagln2 Tbca Tfam Tgm2 Thap3 Timm10 Timm10b Timm13 Timm8a1 Tmed9 Tmem134 Tmem14c Tmem176a Tmem205 Tmem256 Tob2 Tpt1 Trappc5
Trappc6a Tsku Tst Ttc13 Ttn Tubb4b Txn1 Txndc15 Tyrobp Ubl3 Ubl4a Uqcc2 Uqcrh Urod Use1 Vegfa Washc3 Wbp1l Wfdc2 Yipf1 Zfp354a

Down-regulated or lower (279):
RGD1565889, Cyp51, Reep6, Ube2b, Tmed2, Plg, Serp1, Ccdc47, C9, Gnai3, Pnp, Rmnd5a, Phb2, Canx, Pah, Myh9, Apoa5, Tsc22d1, Cyp2c11, Fmo3, Snx3, Enpp3, Rnf130, Cfi, Cd14,
Slc25a10, Cd302, Pts, Ybx1, Sdcbp, Ubqln1, Dgat2, Cept1, Tm9sf2, Ugdh, C17h6orf62-ps1, Cp, Kti12, Slc2a2, Nt5e, Ephx1, Pgrmc1, Spcs3, Prkd3, Txnip, Perp, Fbp1, Ces1c, Lrpprc, Amacr,
Mst1, Clp1, Cxcl12, Hp, Bzw1, Dio1, Armcx2, Ugt2b15, Fabp1, Slc10a1, Kat2b, Slc38a3, Insig2, Hao2, Ca3, Acox1, Dram2, Rheb, Timm23, Tspan12, Akr1c14, Rad23b, Osgin1, Hsbp1, Apoa1,
Tprg1l, C4bpb, Akr1a1, Atp5mc2, Ece1, LOC685548, Dhtkd1, Dpyd, Selenop, G0s2, Agxt2, Calm2, C4bpa, Smim14, Sub1, RGD1309362, Bcap31, Suclg1, Clpx, Sdhd, Eef1b2, Sec22b, Fh, Snw1, Sccpdh,
Sc5d, Slc27a2, Prdx1, Zfp36l1, Mrps5, Ang, Sptbn1, Psma1, Apoc1, Serpind1, Comt, Il1rap, Reln, RGD1565157, Acly, Acadm, Fgb, Adss2, Tmed7, Gdi2, Acss2, Upb1, Serpina3c, Id2, Acsl1,
Sec11a, Ddx6, Icam1, Psma2, Rbm39, Gucy1b2, Lamp2, Cisd1, Dmgdh, Baat, Nfe2l2, Uso1, P4hb, Pck1, Hmgb1, Aadat, Cyp2e1, Fasn, Ctsc, Ak3, Srsf11, Akr1d1, Nudt4, Adh1c, Abhd14b,
Kmo, Klkb1, Nlrp6, Bkgd, Glul, Cpeb4, Psme2, Dek, Hibadh, Lypla1, Gnpnat1, Hnrnpk, Sypl1, Pgk1, Ppp2r1b, Ddc, Mrfap1, Ei24, Slc19a2, LOC120102456, Eci3, Tram1, Otc, Cltc, Gsta2,
Srd5a1, Mpc1, Fth1, Ccl22, Mgst1, Ndfip1, Kynu, Cpq, Lcat, Npc2, Ssr3, Cyb5a, Nedd4, Fads1, Slc37a4, Mal2, Thada, Crot, Havcr1, Copa, Abcc6, Coa5, Gstm1, Gsta3, Gbe1, Herpud1,
Fam120a, Hsd17b12, Adi1, Pdia4, Nit2, Nrep, UGT1A6, Slco1a1, Cdo1, Pttg1ip, Pon2, Dstn, Msmo1, Cdh1, Cyp2c22, C1s, Serpina3m, Rraga, Stradb, Tat, Adtrp, Lgals8, Cpb2, Dynlt3, Npm1,
Gamt, Hnrnpm, Avpr1a, Dpys, Fmo5, Alb, C3, Ugp2, Nsdhl, Vtn, LOC120101643, Manf, Napa, Cth, Enpp2, Aldh6a1, Sdf4, Fndc3a, Ythdf3, G6pc1, Srsf5, Hsd17b6, Helz2, Slc25a3, Gjb1,
Tmbim6, Scp2, Atp5pb, Cd1d1, Pdia3, Rida, Fmo1, Ebp, Cycs, Hmgcs1, Cyp3a23-3a1, Abcc2, Echs1, Hrg, Chpt1, Pcbp1, Rnase4, Ppif, Cdc42, Akap4, Ammecr1l, Shmt2, Gk, Cyp1a2, Mtss1,
Fetub, Gne, Hspa5

Set: Idebenone-2500 mg/kg in CMC-Rat-Liver-0.25d
